Set: LJP006 HS578T 3H-AZD-8055-1.11
Species: Homo sapiens
Database: Enrichr library LINCS L1000 Chem Pert
Set type: genes differentially expressed after treatment with a drug or compound
Resource: https://clue.io/

Up-regulated or higher (36):
ACKR3, AHNAK2, CBLB, CD36, CEBPD, CHL1, CLEC2B, CRABP2, CXCL2, DSC3, DUSP6, EGR1, EGR3, EMP1, FOSB, GATA6, HBP1, HERC5, IFI16, KDM5D, KLHL21, KRT17, LGALS3, LUM, MEF2C,
MYOF, OLFML2A, PEG10, PTGES, SAT1, SOX4, SOX9, SPEN, SRPX, STX1A, TMEM45A

Down-regulated or lower (32):
- ANXA3 (annexin A3)
- CDC25A (cell division cycle 25A)
- CHAC1 (ChaC glutathione specific gamma-glutamylcyclotransferase 1)
- CTSZ (cathepsin Z)
- DDIT4 (DNA damage inducible transcript 4)
- DUSP1 (dual specificity phosphatase 1)
- GREM1 (gremlin 1, DAN family BMP antagonist)
- HSPA1A (heat shock protein family A (Hsp70) member 1A)
- IGLV3-19 (immunoglobulin lambda variable 3-19)
- IL1R2 (interleukin 1 receptor type 2)
- LEF1 (lymphoid enhancer binding factor 1)
- LY75 (lymphocyte antigen 75)
- MARS1 (methionyl-tRNA synthetase 1)
- MYB (MYB proto-oncogene, transcription factor)
- NUP58 (nucleoporin 58)
- OSBPL8 (oxysterol binding protein like 8)
- PRPF4 (pre-mRNA splicing tri-snRNP complex factor PRPF4)
- PSAT1 (phosphoserine aminotransferase 1)
- PSPH (phosphoserine phosphatase)
- RAB25 (RAB25, member RAS oncogene family)
- RFK (riboflavin kinase)
- RRS1 (regulator of ribosome synthesis 1)
- SLC30A1 (solute carrier family 30 member 1)
- SLC39A4 (solute carrier family 39 member 4)
- SULF1 (sulfatase 1)
- TESC (tescalcin)
- TGFA (transforming growth factor alpha)
- TSPAN13 (tetraspanin 13)
- UBE2J1 (ubiquitin conjugating enzyme E2 J1)
- UQCRH (ubiquinol-cytochrome c reductase hinge protein)
- XIST (X inactive specific transcript)
- ZBTB18 (zinc finger and BTB domain containing 18)
